# GSE193351 1 V 3 RUXOLITINIB HUMAN

Organism: Homo sapiens
Source: Enrichr library RummaGEO DrugPerturbations 2025
Set type: genes differentially expressed after treatment with a drug or compound
Resource: https://rummageo.com/

Up-regulated or higher (561):
DDX6, SUMO2, IFI27, NDUFB9, S100A7A, AKR1B10, ANP32A, LDHA, PSME3, RPL5, RPL12, ISG15, CNGB1, RPL35, CFB, MKI67, LCP2, EIF5AL1, IL4I1, SAMD9, NDUFA1, EPSTI1, MTNR1B, SGK1, SH3TC1,
PDIA3, TRAT1, VCAN, SPRR1B, PHGDH, CRNN, IRF8, RPS24, RGS1, COX8A, CAPRIN1, PPIA, DSG3, DEFB4A, IRF9, UQCRB, MX2, ZBP1, SERPINB13, TRAM1, TMED9, LPAR4, NDUFS5, SERPINA1, ANKRD31,
PCBP1, ATP5F1B, ATP5PB, ATP6V1B2, KRT17, RACK1, ADGRE1, IFIH1, SNCB, H2BC9, TNIK, TWF1, KIF2A, COX5A, ATP5F1A, RPL7A, WDR1, SNRPG, NSA2, IL20, SPRR1A, ATP5MC3, IFIT5, GSTP1, OAS2,
MDH2, PARP9, SLC39A6, ERVMER34-1, PTP4A1, PTTG1, RPL10A, MS4A1, NR4A3, TKTL1, C14orf119, PKM, GSDMD, CCR3, SERPINB5, BZW1, PLCB2, MDK, GPNMB, PCDHB16, HSP90AA1, RPLP1, OAZ1, LCE3E, CSDE1,
LYZ, GYG1, PPP1CB, HIF1A, SPRR3, RPS18, CXCL1, TMEM229B, PRKAR1A, APOBEC3B, LMNB1, CEP55, TUBA1C, COX7B, STAT1, LDHB, PPA1, NME2, COX6C, SH3BGRL3, SERPINB1, GADD45GIP1, HYOU1, SLC25A3, HLA-E,
NPM1, MTX1, LITAF, COX6B1, RNASEK, CCNA1, RAB18, ADAM9, CXCL10, PLSCR1, RPS9, PPP1CA, RPL14, SCO2, ABCC1, PRDX1, PSMB8, KCNN1, STRIP2, IFNE, PFN1, FAM24B, PGK1, TTYH3, BATF2,
CSF2RA, CXCL11, FAM169A, HNRNPC, PTPRE, ZDHHC4, SNRPC, RPL13A, NDUFV2, LTA, H3-3B, ATP6V0D1, HLA-DRB3, KLRC1, RPS6, LY6E, BST2, HOOK2, INA, CLCA2, SELENOT, KCNA2, EEF1A1, TMEM26, RPL18A,
PEBP1, DNAJA1, DNLZ, CDH15, SLC12A3, RAB7A, PSMA6, SPIB, SEC14L3, PSME2, TNFRSF21, HERC6, YWHAB, PTGES3, HELZ2, TGM2, UBE2L6, H2BC13, IL1B, CYRIB, TREM2, DAG1, HS3ST3A1, CCL8, RPS26,
DDX60, INSL3, PTMA, HPRT1, PCLAF, ANP32B, TALDO1, TNIP3, RPL21, CENPN, ADAM19, CLTC, PGAP6, PSMA4, GJB2, E2F3, PARP12, CMPK2, EPGN, VPS72, SELL, KRT75, KRT6A, TAS2R50, KRT6B,
KLHDC7B, PFDN2, RAN, ETHE1, IFI44L, AREG, USP18, LAP3, GPR15LG, UBA52, IFIT1, RPS17, CTSB, PADI1, CALR, EIF3H, TIMD4, NCAPH, LRRC59, RPL11, FYB1, UBD, MX1, PABPC1, CCL24,
TMEM45A, ISG20, HSP90AB1, MCM7, DPP4, LAMTOR2, RPL27, CASK, MYL12B, CLEC17A, ATP12A, ENO1, MDH1, HINT1, PDIA6, LGI2, PSMB1, ZC3HAV1, H2BC14, IVL, RPL31, IL13RA1, TCAF2, RBP1, TPX2,
RPSA, KIF4A, CYP24A1, SLC1A5, RBM8A, TLR7, XIRP1, CD83, BCL2L11, DSC3, RPS19, KARS1, ZBED2, CYP4F8, LRP8, MSN, SULF2, RPL26, ADAP2, CCRL2, SEC61A1, FAU, ACE2, CCT2, TMED2,
PCNA, AP2M1, YBX1, SUB1, H2AC19, RPS16, HEPHL1, CANX, IFIT3, KBTBD8, RPL28, HSPA5, RPL17-C18orf32, IRF1, RGS18, SND1, NACA, HDAC1, RPL27A, RPL8, KRT6C, RPLP0, TMED10, RPS2, PARK7,
TUBB3, TRIM14, KPNA2, COX4I1, HMSD, TGFBR1, TMIGD3, SERPINB3, HSPA8, H3C7, TXN2, NAMPT, YWHAE, RPN2, PDE4B, HCLS1, AURKA, APOL4, XRCC5, CDC42EP5, HNRNPK, IQGAP1, ITGAD, CAPNS1, DNAJA2,
PSMA2, POTEF, TARS1, TTLL13, OASL, RTP4, SLC43A2, LGALS3BP, VDAC1, KRT14, RSAD2, NCOA4, GARS1, COX6A1, KIF20A, RPL15, PTCRA, ACSL4, SERPINB4, WNT5A, CENPF, B4GALT1, CTSD, RPS3, PSME1,
SERPINB9, AIM2, EGR2, LAMP3, TFRC, MKX, PTGFRN, GAPDH, HLA-C, FBXO6, IFNG, PTHLH, H2BC4, TRIM22, SFTPA2, APOL6, TENM2, PPIB, TOP2A, KIF2C, ATP5MG, LOC112694756, GLYAT, FABP5, NDUFS6,
DDI2, RAB19, CYFIP2, ARRB2, MYBL2, RPS11, NELL2, AHCY, IFI44, LTBP1, CLEC7A, FAM78A, XAF1, RPL36A-HNRNPH2, S100A8, RUFY4, GBP1, IFI16, TMPRSS11D, OAS3, CX3CL1, TXNDC5, DEFB4B, BLM, ENC1,
FGFBP1, DNAJB5, PI15, TNFSF10, UHRF1, MYL12A, SLC25A5, TACC3, CYP2S1, TPT1, ACOT7, MRPL51, APOBEC3F, NMI, AKR1B15, TPI1, RNF19B, NABP1, TBX21, PARP14, EEF2, S100A9, EPHB2, CSF3R, TRANK1,
PSMB6, OVCH1, HMGA2, XRCC6, TMEM123, CSMD3, RAB27A, H2AC11, NEURL3, MRPL15, UQCRC2, SSR1, H2BC18, THY1, SFRP5, CHCHD2, PSMB3, LAMP5, FCGR3B, H1-5, M6PR, ITGB2, HSH2D, RPS15, S100A2,
EIF3I, SLC16A1, LIPG, RPS15A, LTB, ADAMDEC1, SLC2A9, KYNU, MANF, CCNB2, PPT1, DTX3L, CPXM1, MT2A, PSTPIP1, HSP90B1, TKT, IGFL1, RNF130, CLSTN1, PITPNM1, CCT5, ANXA2, CRISPLD2, TAB2,
YWHAZ, CD247, SET, ATP5PO, CYCS, KRT16, WAS, GHITM, PPY, VMP1, IFI6, WARS1, CLEC6A, CARD11, PA2G4, CLTA, APOL2, HLA-DQB2, CHRNA9, CNDP2, TIMM8B, TOMM22, HRNR, CLSPN, KLHL6,
JPT1, TK1, SRFBP1, POMP, SLC38A1, OAS1, GJA1, RPL19, CD160, B2M, PGAM4, TIMM17A, PSMD1, CNN2, CTSC, OLR1, S100A11, IL22RA2, ACAA2, ATP6V1A, RAET1G, FSCN1, DCAF13, OGDHL, FZD2,
EIF5, MZB1, CXCR1, LILRA5, TNNC1, IFITM3, PSMD14, ARPC3, IL4R, RNF2, SLC7A5

Down-regulated or lower (521):
ABCA10, ABCA5, ABCC3, ABHD6, ABLIM2, ACADL, ACADSB, ACAP3, ACBD4, ACCSL, ACSS1, ADAM11, ADAMTSL3, ADCY2, ADGRB1, ADGRD2, ADGRF4, AFM, AFMID, AGFG2, AHDC1, AHNAK2, AK7, AKR7L, ALAD,
ALDH3A2, ALS2CL, AMPD3, AMT, ANKRD16, ANKRD18A, ANKRD18B, ANKRD20A1, ANKRD23, ANKRD30A, ANKRD39, ANO1, ANO9, AP4M1, AP5Z1, AQP7, ARHGAP40, ARHGEF10, ARHGEF26, ARHGEF28, ARHGEF37, ARHGEF5, ASAP2, ASMT, ATG16L2,
ATP2B4, B3GAT3, BARD1, BBS2, BCAR3, BEST3, BICDL1, BSDC1, BTC, C16orf96, C19orf18, C3orf52, CA12, CACNA1H, CALCOCO1, CALN1, CAMSAP3, CAPN10, CAPN3, CAPZA3, CARMIL3, CCDC146, CCDC159, CCDC171, CCDC3,
CD163L1, CDAN1, CDC42BPG, CDH20, CDH22, CDH4, CDHR1, CDK3, CDK5RAP3, CDNF, CDON, CDX4, CENPP, CERS6, CES4A, CFAP144, CFAP73, CHAD, CHADL, CHP2, CIMAP1C, CLASP1, CLEC2A, CLIP4, CNKSR1,
CNKSR3, CNTNAP3, CNTNAP3B, CNTNAP3C, COBL, COL11A2, COL16A1, COL21A1, COL2A1, COL4A5, COL4A6, COL7A1, COQ8A, CORIN, CPNE9, CPSF1, CREBZF, CROCC, CRY2, CSAD, CSTPP1, CYB5R1, CYP2W1, CYP3A5, CYP4B1,
CYP4F12, CYP4X1, CYP4Z1, D2HGDH, DCAF4, DCST1, DCST2, DDB2, DDX18, DGCR6L, DGKA, DGKG, DGKQ, DHPS, DLG5, DNAH11, DNAH3, DNMBP, DOCK1, DOP1A, DPP6, DQX1, DTX2, DUOX2, DZIP1L,
ECHDC2, EDA, EEF2K, EFHC2, EFS, EGFL8, EGFR, ELL3, ENTREP1, EPB41L4A, EPHB1, EPHB6, EPHX2, EPN2, ERBB3, ERBB4, ERCC1, ESPN, EVPLL, EXOC6B, EXPH5, FA2H, FAM193B, FAM221A, FAM227A,
FAM90A12, FAM90A24, FANCE, FBXW7, FGFR2, FGFR3, FHIP1B, FLYWCH1, FMN1, FOXN4, FOXP2, FPGT-TNNI3K, FRMD4A, GABBR1, GALT, GAMT, GATA3, GATM, GDPD2, GEMIN4, GIPC2, GNRH1, GOLGA6L9, GOLGA8N, GOLGA8R,
GPC1, GPC2, GPT, GRIN2A, GRTP1, GSTA3, GSTM2, GTF2IRD2B, GUCY2C, HAUS7, HDAC10, HDAC11, HDAC7, HECTD4, HELT, HIVEP3, HLF, HOXA3, HOXA5, HOXA6, HOXA9, HPS4, HSF4, ID4, IFNLR1,
IGSF9, IKBKB, IL11RA, IL17RC, IL17RE, IL20RB, IL34, IL36R, IMMP2L, INSYN1, IQCN, ITIH4, ITPR2, JAG2, JAKMIP3, JMJD7-PLA2G4B, KAT2A, KDELR2, KIF4B, KIFC2, KLF8, KLHL29, KLRF2, KRT15, KRT36,
KY, KYAT1, L3MBTL4, LAMA5, LAMB4, LDB2, LENG8, LEP, LGALS12, LIF, LIMS2, LMBR1, LMF1, LMNTD2, LMTK1, LONRF1, LY6G5B, MAB21L3, MACROD1, MACROD2, MAN2C1, MAOA, MAP3K21, MAPK8IP1, MAPKBP1,
MAT1A, MATCAP2, MBTD1, MCF2L, MDGA1, MDN1, MEGF6, MEIS1, METTL17, METTL22, MFSD2A, MIPEP, MKS1, MLXIP, MMP28, MMS19, MOK, MPP2, MPPED1, MRI1, MST1R, MTMR11, MTR, MUTYH, MYO3A,
MYOM1, MYOM2, N4BP3, NANOGP8, NBPF10, NBPF11, NCS1, NDFIP2, NDRG1, NEIL1, NEK8, NISCH, NLRP1, NLRP4, NOL3, NOTCH2NLB, NPHP4, NPIPA2, NPIPA9, NPM2, NPY4R2, NRBP2, NUMA1, OBSL1, OCA2,
OR2T2, OR2T5, OSBPL5, OSBPL6, PALM3, PAMR1, PAPLN, PARD6G, PATJ, PCDHGA11, PCDHGB3, PCGF3, PDZD2, PDZD4, PDZD7, PHF21B, PHF8, PHYHD1, PHYHIP, PIAS3, PIK3C2G, PITPNM3, PKD1, PLA2G4F, PLA2G6,
PLAAT1, PLCH2, PLCZ1, PLEKHG5, PLEKHH1, PLEKHN1, PLXNA3, PMS2, PNPLA7, POLE, POU2F3, PPM1J, PPOX, PPP1R13L, PPP2R3A, PPP2R3B, PRKN, PRODH, PRR36, PRX, PTGS1, PTPN13, PTPN20, PTPN21, PTPN3,
PTPRS, RAB40C, RABL2B, RALGDS, RAPGEFL1, RASSF6, RECQL5, REPS1, RFX2, RGMB, RGPD6, RHBDF1, RIC3, RNF180, RNF212, RORC, RPH3AL, RSPH1, RTKN, RXRA, SAXO4, SCEL, SCIN, SEC31B, SELENOW,
SEMA3F, SEMA6C, SERPINA9, SETD4, SGSM1, SH3BP2, SH3D19, SH3GLB2, SHC2, SLC18A2, SLC19A1, SLC25A27, SLC26A5, SLC43A1, SLC47A1, SLC4A5, SLC6A9, SMG1, SMOX, SMPD2, SNRNP70, SNX33, SOX5, SOX6, SP8,
SPDYE18, SPG7, SPINK1, SPTBN2, SRGAP2, SRGAP2B, SRPK3, SRSF5, SSBP2, ST6GALNAC2, STARD5, STK25, STK4, STX16, STXBP5, SULT1A4, SUN1, SUSD2, SVIL, SYNE1, SYNE2, SYT17, SYT8, SYTL1, TAC1,
TACC2, TAFAZZIN, TANC1, TCEA3, TEKT3, TMEM132B, TMEM237, TMEM43, TMEM59L, TMEM91, TNFRSF19, TNFRSF25, TNNI2, TNNT3, TOGARAM2, TOP6BL, TPPP, TRAK1, TRAPPC14, TRIM45, TRIM66, TRIM7, TRIM73, TRIT1, TRPM4,
TRPV1, TSC2, TSNARE1, TTC12, TTLL3, TUBE1, TUBGCP6, TULP3, UBN2, ULK3, UNC80, UNKL, USP17L11, USP25, USP54, UST, VPS13D, VPS36, WBP1, WDPCP, WEE1, WNK2, WNT16, WNT2B, WNT3,
WNT4, XPC, YBX2, ZBTB16, ZC2HC1A, ZDHHC11, ZDHHC11B, ZFP64, ZKSCAN3, ZNF135, ZNF395, ZNF471, ZNF577, ZNF653, ZNF658, ZNF747, ZNF793, ZNF862, ZNG1E, ZNG1F, ZSCAN18

Study: GSE193351
